# CRCGN015_HEPG2_48H:E09

Organism: Homo sapiens
Source: Harmonizome dataset Carcinogenome Chemical Perturbation Carcinogenicity Signatures
Set type: small molecule perturbation
Association: gene-small molecule perturbation associations by differential expression of gene following small molecule perturbation
Measurement: gene expression by L1000 assay

methenamine 11.16 um perturbation at 48 h in HEPG2 (Carcinogenome)

Increased expression (17):
- PRKCQ (protein kinase C theta)
- MAP7 (microtubule associated protein 7)
- SPAG4 (sperm associated antigen 4)
- SNX11 (sorting nexin 11)
- ANO10 (anoctamin 10)
- EVL (Enah/Vasp-like)
- TARP (TCR gamma alternate reading frame protein)
- INPP4B (inositol polyphosphate-4-phosphatase type II B)
- CD8A (CD8 subunit alpha)
- SCGN (secretagogin, EF-hand calcium binding protein)
- DHDDS (dehydrodolichyl diphosphate synthase subunit)
- USH1C (USH1 protein network component harmonin)
- ANXA13 (annexin A13)
- BMPR1A (bone morphogenetic protein receptor type 1A)
- DZIP3 (DAZ interacting zinc finger protein 3)
- LRPAP1 (LDL receptor related protein associated protein 1)
- PEX7 (peroxisomal biogenesis factor 7)

Decreased expression (6):
- MT1X (metallothionein 1X)
- GABARAP (GABA type A receptor-associated protein)
- PDLIM1 (PDZ and LIM domain 1)
- ZNF232 (zinc finger protein 232)
- SARS1 (seryl-tRNA synthetase 1)
- RNF167 (ring finger protein 167)
